Hydroxyurea_NCI-H1792
Homo sapiens, Harmonizome dataset Tahoe Therapeutics Tahoe 100M Perturbation Atlas

Hydroxyurea perturbation in NCI-H1792 cell line (Tahoe Therapeutics)

Set type: drug perturbation
Association: gene-drug perturbation associations by differential expression of gene following drug perturbation
Measurement: gene expression by RNA-seq

Increased expression (100):
- NAMPT (nicotinamide phosphoribosyltransferase)
- HIF1A (hypoxia inducible factor 1 subunit alpha)
- ELL2 (elongation factor for RNA polymerase II 2)
- RICTOR (RPTOR independent companion of MTOR complex 2)
- RBM39 (RNA binding motif protein 39)
- ATP13A3 (ATPase 13A3)
- KDM3A (lysine demethylase 3A)
- PTPN12 (protein tyrosine phosphatase non-receptor type 12)
- OGA (O-GlcNAcase)
- HSPA5 (heat shock protein family A (Hsp70) member 5)
- FAM13A (family with sequence similarity 13 member A)
- FNDC3B (fibronectin type III domain containing 3B)
- SPAG9 (sperm associated antigen 9)
- GOLGA4 (golgin A4)
- USP3 (ubiquitin specific peptidase 3)
- UBA6 (ubiquitin like modifier activating enzyme 6)
- UBR5 (ubiquitin protein ligase E3 component n-recognin 5)
- ZEB2 (zinc finger E-box binding homeobox 2)
- WAC (WW domain containing adaptor with coiled-coil)
- FHIP1A (FHF complex subunit HOOK interacting protein 1A)
- RAP1B (RAP1B, member of RAS oncogene family)
- PELI1 (pellino E3 ubiquitin protein ligase 1)
- ZNF292 (zinc finger protein 292)
- SIK3 (SIK family kinase 3)
- ITGB1 (integrin subunit beta 1)
- NPC1 (NPC intracellular cholesterol transporter 1)
- PDK3 (pyruvate dehydrogenase kinase 3)
- KMT2C (lysine methyltransferase 2C)
- MARCHF6 (membrane associated ring-CH-type finger 6)
- STRN3 (striatin 3)
- GPAT3 (glycerol-3-phosphate acyltransferase 3)
- CNOT2 (CCR4-NOT transcription complex subunit 2)
- RPS6KA3 (ribosomal protein S6 kinase A3)
- BASP1 (brain abundant membrane attached signal protein 1)
- PIK3C2A (phosphatidylinositol-4-phosphate 3-kinase catalytic subunit type 2 alpha)
- ZFAND3 (zinc finger AN1-type containing 3)
- SPRED2 (sprouty related EVH1 domain containing 2)
- NPEPPS (aminopeptidase puromycin sensitive)
- WSB1 (WD repeat and SOCS box containing 1)
- RUNX1 (RUNX family transcription factor 1)
- RAB8B (RAB8B, member RAS oncogene family)
- CTNND1 (catenin delta 1)
- SMAD3 (SMAD family member 3)
- KDM2A (lysine demethylase 2A)
- AHR (aryl hydrocarbon receptor)
- ABI1 (abl interactor 1)
- CD44 (CD44 molecule (IN blood group))
- AGFG1 (ArfGAP with FG repeats 1)
- JMJD1C (jumonji domain containing 1C)
- ITCH (itchy E3 ubiquitin protein ligase)
- COG5 (component of oligomeric golgi complex 5)
- HELZ (helicase with zinc finger)
- PARP8 (poly(ADP-ribose) polymerase family member 8)
- NGLY1 (N-glycanase 1)
- UBE2H (ubiquitin conjugating enzyme E2 H)
- TFPI (tissue factor pathway inhibitor)
- DNAJC1 (DnaJ heat shock protein family (Hsp40) member C1)
- RAB27B (RAB27B, member RAS oncogene family)
- ARHGAP5 (Rho GTPase activating protein 5)
- DYRK1A (dual specificity tyrosine phosphorylation regulated kinase 1A)
- PPP2R5E (protein phosphatase 2 regulatory subunit B'epsilon)
- MAP3K2 (mitogen-activated protein kinase kinase kinase 2)
- CDC73 (cell division cycle 73)
- NFAT5 (nuclear factor of activated T cells 5)
- HAS2 (hyaluronan synthase 2)
- RNF145 (ring finger protein 145)
- PIP4K2A (phosphatidylinositol-5-phosphate 4-kinase type 2 alpha)
- RLF (RLF zinc finger)
- PPP2R2A (protein phosphatase 2 regulatory subunit Balpha)
- UGCG (UDP-glucose ceramide glucosyltransferase)
- BTAF1 (B-TFIID TATA-box binding protein associated factor 1)
- SMURF1 (SMAD specific E3 ubiquitin protein ligase 1)
- LCORL (ligand dependent nuclear receptor corepressor like)
- ADD3 (adducin 3)
- PTBP2 (polypyrimidine tract binding protein 2)
- EPS8 (EGFR pathway substrate 8, signaling adaptor)
- EREG (epiregulin)
- NEK7 (NIMA related kinase 7)
- RUNX2 (RUNX family transcription factor 2)
- NIPBL (NIPBL cohesin loading factor)
- ZEB1 (zinc finger E-box binding homeobox 1)
- B4GALT5 (beta-1,4-galactosyltransferase 5)
- PHIP (PHIP subunit of CUL4-Ring ligase complex)
- PARD3 (par-3 family cell polarity regulator)
- ZFAND6 (zinc finger AN1-type containing 6)
- XPO1 (exportin 1)
- FLNB (filamin B)
- SETD5 (SET domain containing 5)
- TRIO (trio Rho guanine nucleotide exchange factor)
- MIS18BP1 (MIS18 binding protein 1)
- PUM2 (pumilio RNA binding family member 2)
- CHD1 (chromodomain helicase DNA binding protein 1)
- RARB (retinoic acid receptor beta)
- HERC3 (HECT and RLD domain containing E3 ubiquitin protein ligase 3)
- DOCK5 (dedicator of cytokinesis 5)
- PJA2 (praja ring finger ubiquitin ligase 2)
- ARRDC3 (arrestin domain containing 3)
- MLLT10 (MLLT10 histone lysine methyltransferase DOT1L cofactor)
- FOXJ3 (forkhead box J3)
- RASSF8 (Ras association domain family member 8)

Decreased expression (100):
- VIM (vimentin)
- GAPDH (glyceraldehyde-3-phosphate dehydrogenase)
- FN1 (fibronectin 1)
- IGFBP3 (insulin like growth factor binding protein 3)
- CDH13 (cadherin 13)
- LOX (lysyl oxidase)
- AKAP12 (A-kinase anchoring protein 12)
- ITPR1 (inositol 1,4,5-trisphosphate receptor type 1)
- TMSB10 (thymosin beta 10)
- P4HB (prolyl 4-hydroxylase subunit beta)
- FTH1 (ferritin heavy chain 1)
- PHLDA1 (pleckstrin homology like domain family A member 1)
- CAMK1D (calcium/calmodulin dependent protein kinase ID)
- DPYD (dihydropyrimidine dehydrogenase)
- HMGA2 (high mobility group AT-hook 2)
- DST (dystonin)
- EGR1 (early growth response 1)
- AGAP1 (ArfGAP with GTPase domain, ankyrin repeat and PH domain 1)
- PKM (pyruvate kinase M1/2)
- RPLP1 (ribosomal protein lateral stalk subunit P1)
- CXCL8 (C-X-C motif chemokine ligand 8)
- NRG1 (neuregulin 1)
- MAML3 (mastermind like transcriptional coactivator 3)
- FTL (ferritin light chain)
- AADAC (arylacetamide deacetylase)
- RPS8 (ribosomal protein S8)
- MAGI2 (membrane associated guanylate kinase, WW and PDZ domain containing 2)
- PSD3 (pleckstrin and Sec7 domain containing 3)
- RPS6 (ribosomal protein S6)
- RPS19 (ribosomal protein S19)
- ZSWIM6 (zinc finger SWIM-type containing 6)
- MYC (MYC proto-oncogene, bHLH transcription factor)
- FBN1 (fibrillin 1)
- POTEF (POTE ankyrin domain family member F)
- GBE1 (1,4-alpha-glucan branching enzyme 1)
- LDHA (lactate dehydrogenase A)
- MSRB3 (methionine sulfoxide reductase B3)
- STC1 (stanniocalcin 1)
- SYT1 (synaptotagmin 1)
- RPL31 (ribosomal protein L31)
- RPL35A (ribosomal protein L35a)
- TGFB1 (transforming growth factor beta 1)
- TIMP1 (TIMP metallopeptidase inhibitor 1)
- PDE4D (phosphodiesterase 4D)
- LRMDA (leucine rich melanocyte differentiation associated)
- HSP90AA1 (heat shock protein 90 alpha family class A member 1)
- SCD (stearoyl-CoA desaturase)
- DDIT3 (DNA damage inducible transcript 3)
- RAD51B (RAD51 paralog B)
- SUMF1 (sulfatase modifying factor 1)
- CA12 (carbonic anhydrase 12)
- NCOR2 (nuclear receptor corepressor 2)
- LOC112694756 (uncharaterized LOC112694756)
- KTN1 (kinectin 1)
- MTSS1 (MTSS I-BAR domain containing 1)
- GREB1L (GREB1 like retinoic acid receptor coactivator)
- EEF2 (eukaryotic translation elongation factor 2)
- MCL1 (MCL1 apoptosis regulator, BCL2 family member)
- OXR1 (oxidation resistance 1)
- RNF213 (ring finger protein 213)
- MAP1B (microtubule associated protein 1B)
- S100A6 (S100 calcium binding protein A6)
- ABTB2 (ankyrin repeat and BTB domain containing 2)
- RPS29 (ribosomal protein S29)
- EHBP1 (EH domain binding protein 1)
- PTPRB (protein tyrosine phosphatase receptor type B)
- RPL37 (ribosomal protein L37)
- LOC102724023 (glutamine amidotransferase class 1 domain containing 3B)
- EIF1 (eukaryotic translation initiation factor 1)
- LRRFIP1 (LRR binding FLII interacting protein 1)
- INTS6 (integrator complex subunit 6)
- NHS (NHS actin remodeling regulator)
- TMTC1 (transmembrane O-mannosyltransferase targeting cadherins 1)
- GOLGB1 (golgin B1)
- RPL28 (ribosomal protein L28)
- RPS12 (ribosomal protein S12)
- IFI6 (interferon alpha inducible protein 6)
- NDRG1 (N-myc downstream regulated 1)
- PRG2 (proteoglycan 2, pro eosinophil major basic protein)
- ASPH (aspartate beta-hydroxylase)
- RPL32 (ribosomal protein L32)
- RASAL2 (RAS protein activator like 2)
- CD55 (CD55 molecule (Cromer blood group))
- PRH1 (proline rich protein HaeIII subfamily 1)
- FAM20C (FAM20C golgi associated secretory pathway kinase)
- PABPC1 (poly(A) binding protein cytoplasmic 1)
- RPL34 (ribosomal protein L34)
- PLIN2 (perilipin 2)
- RAI14 (retinoic acid induced 14)
- RPL36 (ribosomal protein L36)
- EFCAB13 (EF-hand calcium binding domain 13)
- SOS1 (SOS Ras/Rac guanine nucleotide exchange factor 1)
- ERN1 (endoplasmic reticulum to nucleus signaling 1)
- CANX (calnexin)
- B2M (beta-2-microglobulin)
- ENO1 (enolase 1)
- PRKCA (protein kinase C alpha)
- SEPTIN9 (septin 9)
- RPL37A (ribosomal protein L37a)
- WLS (Wnt ligand secretion mediator)
